# Raltitrexed_MIA PaCa-2

Organism: Homo sapiens
Source: Harmonizome dataset Tahoe Therapeutics Tahoe 100M Perturbation Atlas
Set type: drug perturbation
Association: gene-drug perturbation associations by differential expression of gene following drug perturbation
Measurement: gene expression by RNA-seq

Raltitrexed perturbation in MIA PaCa-2 cell line (Tahoe Therapeutics)

Increased expression (100):
ERRFI1 GPRC5A GAPDH EZR RUNX1 PSD3 SERPINE1 MT1E TM4SF1 HLA-B TXNRD1 HSPA8 ANGPTL4 ACTG1 RERE RPS12 EREG PODXL PGK1 TMSB4X P4HB KMT2E LOC112694756 JUN TPT1
BNIP3L SRRM2 RPL12 RPS6 TXNIP FTH1 ENO1 EEF1A1 TNFRSF10B HSPA9 NDRG1 SQSTM1 EMP1 UBC RPL26 YEATS2 GBE1 ASAP1 KRT18 YWHAQ MINDY2 BIRC3 EIF1 CEP250 BZW1
ARFGEF3 NFKBIA ESYT2 NIBAN2 PRKRIP1 CAPRIN2 WWTR1 RPL4 GNPDA1 IMMP2L RPL37 YBX3 RPS6KA3 AMPD3 MT1X RPL39 SEC24A RPL19 NPAS2 SLK EIF4G1 YWHAG NAMPT RPS17 P4HA1
GCLM ADM GPAT3 AHNAK TMF1 FBXO17 PLEC FOSL1 RABGEF1 PARP4 HOOK2 CFLAR HMGA1 PTTG1IP TBC1D9B NACA PPP1R15A ARRDC3 PLIN2 RPS10 RPS8 SNX9 RPL27 PFKFB3 RPS20

Decreased expression (100):
HSPA5, PTMA, TP63, SRGAP1, VIM, TMSB10, DLG1, POTEF, SMURF2, EHBP1, SEMA3A, IL1RAPL1, EFNA5, TNS3, CADM2, HSP90AA1, RCOR1, GNAS, GNB1, SEMA3C, VCL, NUCKS1, MT2A, KDM4B, CENPF,
NCEH1, PABPC1, FNIP1, INTS6, OGDH, SP100, LRPPRC, ANKRD11, ZFAND3, EPHA4, TRA2A, SMC4, CMIP, HNRNPC, MBD5, SLCO1B3-SLCO1B7, STK17A, ZNF207, HSP90B1, ZSWIM6, COL5A2, RBM39, SLC38A2, ATRX, RAB7A,
CD44, APP, PPP6R3, AEBP2, HNRNPA2B1, TGM2, EXOC4, TSC22D2, RBM25, BIRC6, PTK2, CAPZB, SMCHD1, TAS2R14, ECT2, SCD, SPDYA, MKI67, KMT2C, ARL6IP1, TOP1, MB21D2, NEK10, NPR2, DIAPH3,
HNRNPH1, UBAP2, AP2B1, RASSF8, WARS1, TRIP12, CSMD3, SFPQ, KDM4C, ADGRG6, RAB3GAP1, ZNF217, DDX60L, HDAC9, LPP, CBFA2T2, FNDC3B, ZNF609, NUP98, ANKRD28, TOP2A, CELF1, TAOK1, DNER, STAG2
